prostate cancer DOID-10283 human GSE3868 sample 638
Homo sapiens, Enrichr library Disease Perturbations from GEO

Study: GSE3868
Set type: genes differentially expressed in disease samples or models against controls
Resource: http://www.ncbi.nlm.nih.gov/geo/

Up-regulated or higher (256):
NDUFA1, MFSD1, PSMD2, NME1, RPL30, ATP5PD, ARPC1A, SLC25A5, REEP5, UBC, GAPDH, CHCHD2, TMEM158, NEK7, STUB1, SELENOW, RPL9, ID1, UBE2S, RPL13A, PRDX6, SNRPD2, TOMM6, RPL28, POMP,
SMURF2, HMGN1, CNOT7, IER2, SEC61B, PSMB5, COX6C, PPIA, HMGB1, TUBA1C, TBCB, MYL12B, PRDX1, EXT1, SRM, UAP1, UCHL1, PSMC3, RPL41, PRSS23, LOC100505584, IL13RA2, UBA1, MT2A, RPL37A,
MLLT11, PPA1, HSPD1, UBL5, TRMT5, PSME2, MMADHC, RPL23A, BCAP31, SQSTM1, ANXA11, HSPB1, ATP5F1E, CDH2, AURKAIP1, DKK1, SEC61G, SOD1, TALDO1, FTH1, RPS27L, SRGN, PEBP1, CCND1, DRAP1,
PLAT, RPS23, PALM2AKAP2, GLRX, DUSP1, COX6A1, FTL, AP2S1, CYCS, ANXA1, RPL31, CD59, ATP5MC3, MFGE8, MALL, S100A10, CSTB, CD44, RTN4, ADIRF, YPEL5, COPZ2, CCN2, LDHB, GNG5,
RPS18, HMGA1, CAPRIN1, HSP90AB1, RBX1, ODC1, UQCRQ, PSMB7, SEC31B, GOLT1B, RPS24, ANXA2, UBA52, ANXA2P2, CAPNS1, GSTO1, YWHAB, HSPA8, TPM2, MT1F, AMIGO2, TMSB10, RPL36, EIF4A1, CISD1,
DYNLT1, UCHL3, NT5E, SHC1, NACA, MT1H, DDA1, RPL24, RAN, NDUFA13, EIF3CL, S100A11, GPX3, RRM2, CYBA, PSMB3, EMC7, CAV1, RPS9, CYB5R1, LOX, CLIC1, CSNK2B, HMGN2, MT1G,
MT1E, CYC1, SELENOT, SERPINE1, SH3BGRL3, UFD1, POLR2L, CCT2, RARRES1, GAS6, TUBB, SAT1, RPS17, CCT5, NOP10, EIF4H, GSTP1, NANS, H2BC12, IGFBP3, SLIT2, FAU, RPS15, HSP90AA1, TXN,
LRRC17, HSD17B12, CTSC, SEMA3C, KRT34, ACTB, H2AC19, TUBB6, COTL1, EEF1D, RPL10A, IARS1, BUD23, TSPO, FKBP1A, ITPRID2, ARL6IP1, MT1X, RPLP1, RPS20, H2BC12L, PSMC1, PGD, RHOC, ATP5PB,
ARPC2, PAPSS2, PSG4, CD63, PFN1, ATP6V0D1, NDUFS5, RAB5IF, KPNA2, TUBB4B, OXTR, TRIOBP, HIGD1A, TUBB3, CORO1C, TUBA1B, NDUFV2, LDHA, VIM, RPL32, RPL4, AP2M1, PKM, CCT3, YWHAZ,
TNFRSF12A, LGALS1, SLC20A1, SRP14, FST, UBE2C, CUTA, UQCRH, CAP1, PRMT1, RPL6, ALDH1A1, TUBA4A, PSMA6, ELOB, RPS3, PLOD2, RPS11, GPRC5A, PSMD8, CKS2, COX8A, RPL36AL, YBX1, CREB3,
SLIRP, MYDGF, FOS, ATOX1, TYMS, SERPINE2

Down-regulated or lower (344):
EEF1A1 PPP1R3C SMPDL3A TMEM59 SERPINH1 MORF4L1 NBPF15 GTF2IP1 RTL8C DCN DKK3 FERMT2 RND3 PABPC3 VCL SEC61A1 RLIM FILIP1L ASS1 P4HA2 FTH1P5 BAG2 CTSA LAMB1 FZD7
SRPX PTMA CANX HGF PLPP3 HIF1A S100A6 RPL3 COL18A1 RPL22 BEX1 COMMD8 GSN MEST GPNMB TCEAL9 PLD3 TMA7 MOSPD1 RPL27 XPOT EPS8 OLFML3 CEBPD EPAS1
WBP2 SFRP1 TUBA1A NCKAP1 ANGPTL2 ACTN4 C1S MMP2 RPL19 CNIH1 ZDHHC7 MFAP4 RBPMS ALDH2 SPON2 BNIP3L RPL39 THBS1 HEBP2 P4HA1 TKT NOP53 LAMB2 MYL12A NPTN
DDX17 ISOC1 ISCU EEF1A1P9 SCD FHL2 TBCA CTNNB1 HNRNPA1P10 RPL7A RPL15 IFITM2 TRAM1 DDIT4 RPL13 RPS26 CLIP3 COL6A2 COL6A1 TNXA NBPF10 WDR82 TMEM165 SDC2 FADS2
RPL21 MYH10 TMSB4X PPDPF CLSTN1 HEXB VAPA H3-3B CD81 CRISPLD2 CTSB PTGS1 PPIC FHL1 AKR1C3 PDGFD CHCHD3 LAMP1 THY1 RPSA EIF4A2 MSMO1 PXDN ADAM9 GAS1
RCN1 CDH11 WFDC1 DPYSL2 COL3A1 RASSF2 LGALS3BP COL5A2 CCL2 SVEP1 TMEM176A GLB1 DDB1 CNN1 DYNLL1 SNHG32 COL14A1 PCOLCE VTN ACTG1 SPARC COL1A1 REXO2 PSAP CD164
TSC22D1 NFE2L2 FBN2 AKR1C1 GABARAP COL15A1 MOXD1 CFD A2M TMEM45A ILK WSB1 MMD FSTL1 MYL9 NOMO2 MYL6 CD248 ATP6AP2 EMILIN1 THBS2 TFRC C1R RAB1A HSPA1A
ADAMTS1 BEX3 TMEM123 ITGAV CYB5R3 PCDHGA9 FBLN1 SDHAP1 LOC728825 C14orf132 TGFB1I1 MEIS1 COL4A1 EFEMP2 YBX3 TFPI2 COL11A1 FBLN5 COL1A2 GNG10 PRNP ANXA4 RPL5 LXN EEF1G
FLNA RPL37 ABCC1 AKAP12 SIDT2 OS9 EEF2 CDC42EP3 GLG1 IGFBP7 MMP14 CD99 PAM LAMC1 HSPB6 LRP1 IGFBP5 SEPTIN7 PDGFRB SLC38A1 DSTN GCLM LAPTM4A IDH1 CNN3
SELENOF RPL12 TXNIP B2M MXRA7 RPN2 FKBP9 STOM MXRA8 COX7A2L RPS4X LBH MATR3 MORF4L2 RPS27 CUEDC2 PCNP RPL36A NBL1 AP3S1 POSTN SERPINF1 PMP22 CLU CNTNAP1
PRDX4 DDX5 ACKR3 IGF2 SLC25A6 RPS27A MXRA5 GBE1 NDRG1 PTN NID2 IGFBP2 CPNE1 CCN1 COL5A1 GJA1 MYLK PLS3 EEF1B2 FN1 APP RPS15A EFEMP1 CAMK2N1 F3
ACTN1 NDUFS2 IL4R PAMR1 TOP2B TNFRSF11B PTGIS LSM1 GSDME AKR1C2 SLC25A3 IGFBP4 LEPROT ARL6IP5 TMEM258 COL4A2 FMOD TMEM176B RPL11 RPL26 GREM1 HTRA1 PFKP PTMAP5 MATN2
ADH5 ANXA6 HLA-A SNX3 EIF3E PDLIM1 TAGLN FAM114A1 BASP1 CCNI PLPP1 MEIS2 ARID5B RPS29 COL6A3 TPM1 RHOA ATF4 ASAH1 GNG12 RFTN1 ACTA2 QSOX1 DSE AMOTL2
CEMIP RHOBTB3 ADGRA2 JAM3 BSG RPL7 TGFBI NID1 SDCBP ACTG2 EFR3A MAN1C1 GRN DBI PALLD HLA-C CSRP1 NARS1 ANP32B
